Organism: Homo sapiens
Source: Harmonizome dataset GEO Signatures of Differentially Expressed Genes for Viral Infections
Set type: virus perturbation
Association: gene-virus associations by differential expression of gene following viral infection
Measurement: gene expression by microarray

Increased expression (300):
COPE, AKIRIN1, TTTY14, CDC42, EIF4H, ZNF513, SNAPC5, ZNF709, GABPB1-AS1, NUBP1, TRIM11, PPP1R18, GSTA1, CARS1, NDUFA7, HLA-DQB1, WSB1, TMEM11, VDAC2, MAP2K3, MIR23AHG, STAG3, INTS6-AS1, TMEM86B, EMC8,
TTTY15, ZDHHC7, AP5Z1, HLA-DRB3, HLA-DRB5, FAM216A, MAB21L4, LITAF, RP9, KIAA0513, SMURF1, RPL23AP82, FAM86EP, UBOX5, ZNF696, UBC, RASSF10, RNASEH2B, THRAP3, MDP1, NEDD4L, LTO1, BCL7B, TPM4, TRIB2,
LRRC57, ASB7, CEBPG, FUT6, CAMK2N1, BIK, PHLPP1, VHL, NIPSNAP3B, TCEAL5, CBR3-AS1, KCTD10, SLC35E3, KCNQ1, PTPRH, TTC32, ZNFX1, TAL1, PPP6R1, MRPL40, SLC3A2, CDV3, LOC728739, TTC9, UCA1,
BRD9, FAM131A, PRSS22, AKAP8L, SLC30A1, ETF1, COBL, DDX28, HLA-DRB4, TRIM23, KIR2DL4, CRYBB2, CDK9, EIF4A3, C1orf54, C9orf78, PRPS1L1, PRR11, PRDM8, HLA-DPB2, STAT3, HSP90AB3P, CD55, SBF2, WASHC2C,
UIMC1, IL17RC, CFLAR, SMAD3, USP46-DT, ST13, PARP10, ZMAT2, GATA6, FGD1, HLA-G, CAPN1, ERC2-IT1, KIAA0319L, CTSE, ADPRS, CHMP4B, AOPEP, BAIAP2, CYTH2, RIPK2, POTEE, KRTAP19-1, BCAR3, TRIM16L,
USP42, EZR, LINC00482, MED11, MOAP1, RHOF, MXI1, TCF25, SRRM1, RWDD3, MRPL33, MAFF, MED30, RRAGC, MRPL42P5, TXNRD1, BEST3, SMPD4, CMAS, PTMA, CAND1, RP9P, LGALS3, CSDE1, RASSF1,
LOC100506548, SLC25A25, CDR2, CCNY, MALSU1, NPLOC4, PMAIP1, FASTK, PRKAG2, NCBP2, ARL4C, H2BC18, CDADC1, MAP7D3, ALS2CL, STARD10, ORMDL2, DCUN1D2, ZNF646, BBIP1, DMAC2L, ZNF394, GTF3C4, SLC25A29, SOCS3,
TRAPPC2B, GOLPH3, NFKBIE, TNFRSF14, BFAR, B3GNT2, SERTAD4-AS1, GTF2IRD2, HNRNPA0, AMOTL2, TOMM34, NUDCD2, HNRNPC, TACSTD2, TFAP2C, FAM76A, PLPP5, BIN3, B3GALT6, CFL2, RHPN2, RBM4, GABARAPL3, TMBIM1, DIAPH1,
TOB2, ADORA3, PHC2, STX3, EHD1, ARHGAP8, YWHAE, RPLP1, GINM1, RMC1, RNH1, HLA-DPA1, APMAP, FRMD4A, ANKRD20A8P, FOXA3, EEFSEC, MPPE1, RSU1, PSMD3, SLC13A4, PIAS2, NUCLEOLIN, CYP4B1, KAT7,
NPHS2, ENGASE, LOC388242, RAB11FIP1, ST7-AS1, H2AX, LOC407835, CLP1, FBLIM1, SLPI, ZNF598, DIPK2B, DDX24, CLK3, FOXL1, STXBP5L, NDUFC2, ANXA11, SESN2, GABPB1-IT1, WDR47, AREG, SINHCAF, NALF1, GPKOW,
MICOS10P1, PEX39, LSG1, GABRG2, MIR29B2CHG, BCL2L13, PPP4R1, SRSF2, CRY1, NIP7, PABIR1, TSPYL4, PSPH, HADHA, APOBEC3G, ITPRIPL2, TOM1, RNF4, SERPINB9, FUS, MED29, EFHD2, LIPH, CELF6, RNF151,
MIS12, APOM, SLC20A2, MYL3, ZNF200, PTPRN2, ARFIP2, CCN1, EID2, PPP1R3F, HNRNPAB, LOC100506031, EPS8L2, FLNB, ATP6V1G1, ADAMTS13, OTUD3, NDUFB1, NFE2L2, ACYP2, EGLN3, C17orf58, FASTKD5, DNAJB1, NOTCH2NLA

Decreased expression (300):
ARCN1, CLCN3, GRHL2, NSD1, PLXNA1, PLEKHM3, PTEN, PAFAH2, EPHA4, NCOA6, PXK, CHP1, CHMP7, MAP3K7, LAPTM4B, C6orf47, PPIC, GMCL1, STX12, BRD7, NXF1, SLC35C1, SLC10A3, UBQLN2, PLAAT4,
SNRNP200, EMC10, GTPBP3, CCDC6, ABCC5, HERC1, RNASEL, CRLF3, CTSC, LARS2, MRPL44, ATG7, MEIS1, LCOR, PTPRJ, INTS9, SGMS1, KANSL1, NCOA5, ADGRA3, POU2F1, ANKRD17, PGRMC2, GSK3B, ACOX1,
SPECC1L, GARRE1, MSH2, SAYSD1, SUOX, PUM2, KDM5D, AARS1, CSRP2, HS2ST1, CHSY1, ANO7, MED14, TAPT1, USP20, ARHGEF37, SOBP, B4GALT5, CEP76, NRDC, LCMT1, BTN3A2, COMTD1, SLC44A1, ZSCAN29,
AIFM1, SREBF1, WDR59, ADAM17, EGLN1, EGR4, RXYLT1, MED23, FASTKD1, USP33, TAMM41, NSUN2, TEPSIN, STON2, INTS6, RMI1, COX16, NAPEPLD, RALGAPA2, AUP1, CLDN12, ARID1A, NBPF3, MAML1, PCGF3,
WWC3, STK10, ABCF1, NAGPA, F8A1, HCN3, NISCH, HSPA1A, PWP2, GOLGA1, IP6K2, TOMM40L, PROS1, SLC25A11, ZNF135, RCOR3, TSLIG3A, RPAP2, ZDHHC4, AP1G1, GTF3C5, BGLAP, SYTL4, GPATCH8, FRAT2,
SPPL2A, REPS2, FBH1, NEO1, IRF2BP2, FAM156A, KIF1B, GATAD2B, RHBDL2, TST, RPA2, SSR4P1, PKNOX1, ZNF606, ERCC6, DBR1, MAGI3, PPP2R5A, LMBR1, SYNJ2BP, MRPL16, KLHL9, TRAK2, BCAP31, VIPAS39,
ZNF397, GSTCD, NCLN, PARP1, EMC1, RCN1, CHTOP, ATP9A, NBPF14, MRPS25, TTPAL, KAT14, WRAP73, SMO, TCF3, TMUB2, SERTAD4, CSTF1, PIP4K2A, B3GALNT2, BOLA2B, ATAD1, RAB5B, ATRN, ZNF692,
NMNAT1, LRP6, GPBP1L1, TAF4, PI4KA, DEPTOR, APLP2, NCKAP5, C6orf62, HDHD2, PRKACA, KHNYN, NOSIP, SLC5A6, TBC1D24, NOL3, MCC, HS3ST1, ZNF862, RAD52, BAZ1B, NSUN6, RPA1, CTH, SP1,
HINT3, CPSF4, ZNF506, C1QBP, SGSH, C19orf12, SIPA1L1, BHLHE40, ARID5B, ZFYVE1, SCAI, CCZ1B, FOXJ3, TNRC6C, GIT2, MYBBP1A, CITED2, PPP1R9B, GNB1L, TIGD2, MLLT3, FAM117B, PPM1B, RAB14, MAOB,
MFN2, NFIL3, NPL, SORCS2, WDFY3, CLPB, UGT2B15, SLC68A1, TCEAL8, FAM241B, POMGNT1, NFIB, ATP2B4, SLC25A16, XKR6, SLC15A4, TAF3, DHRS11, MCRIP1, TMCC1, EIF2AK2, CUL4A, TNFSF10, CWF19L2, ZFYVE19,
LMAN2L, SRRM2, ZC3HAV1, WIZ, METTL3, DAP3, ZNF462, SEPHS2, TTC31, KRT10-AS1, ZNF142, TRAM2, MOV10, COA3, RARS1, CRIPAK, ZNF786, SCAP, ECHS1, NLRP1, OIP5-AS1, GLG1, DEMA1, NDFIP1, TCAIM,
SAC3D1, CDIN1, AHCYL2, TMEM126B, SLC39A11, TMEM127, DEPDC7, TRNT1, PHB2, HMBS, ATXN7L1, PIGS, NFYA, SLF2, CD14, SCARB2, EXOC6B, INVS, ST3GAL2, LGMN, TRIM45, PREPL, VKORC1, PTBP3, TBC1D13

Set: SARS-CoV_0Hour_23935999_GSE47960
Study: GSE47960
Link: http://www.ncbi.nlm.nih.gov/geo/query/acc.cgi?acc=GSE47960
